# COA3

Organism: Homo sapiens
Source: CM4AI KOLF21J CRISPRi Gene Perturbation Atlas, Harmonizome

Up-regulated genes (245):
ZFP92, OR2AG1, UCP1, GFAP, FAM131C, PFN4, F7, RPL13, CNTF, ANKRD45, RPL18, DEXI, OPHN1, CTSS, RPL14, GPR37L1, OR6B1, PLAAT4, PTPN22, IFITM1, ZNF90, HINT1, GFRA3, NT5C, CCR3,
FAM81B, GFRA4, MR1, RPS15, XCL1, DND1, RPS18, TCHH, THPO, CILP, ATXN10, CARD14, SAMD5, MYBPC1, PI16, KRTCAP2, GTF2H3, PLGLB2, RWDD2B, MS4A13, PTGER1, CKM, SOST, POMP, NACA,
PIK3C2G, RNF39, LRRC52, C19orf67, ZNF268, COX15, TPPP2, MSX1, CELA1, CCK, CCER2, EEF2, FKBP2, MFAP5, VTCN1, FAM89B, WSCD1, LRRC27, H2BC8, TPT1, KLK3, CFHR3, C17orf78, NPPC, ZNF831,
GBP3, TMPRSS12, ERVFRD-1, DLX5, UMAD1, FBXO40, ANO3, RBX1, DMRT3, KLRK1, PLAAT3, RPL5, TMED1, TCF21, ACOT1, EPHX4, MAB21L1, SAFB, CSTL1, STYXL2, GLP1R, MROH8, TNFSF4, ACTG1, OLIG3,
HNF1A, ICAM2, DNAAF10, PDCD1LG2, C8orf74, IHO1, ACP4, GDF9, PDCD4, TSEN34, RPL29, NBEAL1, DEFB109B, SPATS1, TSSK1B, CYP2E1, TIGIT, OR51T1, OR56B1, DNAAF6, WWP1, PCDHGA2, PCDHGB5, RUNDC3B, GJA9,
HBD, TBP, ANKS4B, C9orf43, SLC40A1, COX7A2L, LRRC32, PTPRH, SLC10A6, GRAP2, ABHD16A, EEF1A1, CLIC5, RPS10, SLC1A7, CFAP45, CLEC20A, CCNG1, SLC6A13, SYNE1, S100A14, KMT5B, NDP, MCCD1, POC5,
ACOX1, MUCL3, RHBG, DDX53, GABRR1, BTNL8, MMAB, STAB1, PLEK2, STK26, OR2A2, SELENOH, RPS23, TIMD4, DNAAF1, PDZRN4, PCDHGB1, OR2AT4, ATP6V0D2, ELOVL5, KLHL7, RPS14, B3GNT8, AKAIN1, MSMP,
ZNF564, ST6GALNAC1, RPS2, GBP4, RPL4, PRDM16, KRT15, SLC35D2, IFITM2, RPL12, ATP6V1D, CXCR4, CIMIP4, CTRC, DYNAP, ERVMER34-1, SH2D1B, C1QTNF9B, C1QL2, TRPV3, ZAN, NPIPB8, OGDH, FHL2, MT1B,
TMIGD1, KCNK2, GOLGA4, GLP2R, CAPN9, SLC28A2, SLC5A7, ATP23, IRAG2, LCNL1, LY6G5B, CABCOCO1, MASTL, BTBD19, FBXL22, FUNDC2, ECEL1, ZNF852, EVPL, MYOC, GTF2H5, HBA2, ARL13A, KCNA6, SCNN1G,
TMEM275, IFFO2, PNPLA8, RFNG, RAVER2, HSD17B14, SLC41A2, MYCL, CLEC18B, GOLGA8T, C1orf53, SLC6A18, SYT3, PARP3, RIIAD1, MRPS16, UHMK1, DPPA3, PAGE4, RSPH6A
